CRCGN009_HEPG2_24H:C08
Homo sapiens, Harmonizome dataset Carcinogenome Chemical Perturbation Carcinogenicity Signatures

nitrobenzene 20.6 um perturbation at 24 h in HEPG2 (Carcinogenome)

Set type: small molecule perturbation
Association: gene-small molecule perturbation associations by differential expression of gene following small molecule perturbation
Measurement: gene expression by L1000 assay

Increased expression (79):
PPARG HLA-DMA NUDT9 P4HTM MYLK ATP11B CXCL2 RAB11FIP1 UBQLN2 STIMATE ANO1 SFTPB GPER1 IDE MAP3K4 IKBKE CA4 CCNF HBB HLA-DRA VGLL4 TICAM1 HEBP1 GPATCH8 COL5A3
HBA1 PRR15L DCUN1D4 INSL5 COX7A1 NR3C2 PARD6A HCAR3 DHDDS VPS28 PHKA1 COL5A2 VEGFD GNG3 CHN1 EMC10 MS4A12 TNFSF15 HMG20A NOL3 BSCL2 KLHL9 KAZALD1 OR7A17 AQP8
TMEM101 GNA15 PLEKHG5 CIRBP PEX13 CD177 NHLRC2 PARP1 CACNA1S S1PR2 IL3RA TRIM5 NOSIP ASPN REPIN1 BET1L NXPE4 PRAMEF13 B3GALT5 CLCN2 SH3BP5 CCL27 FPGS SLC35F5 PHF24
AGRP FAM174B SLC16A5 GCG

Decreased expression (30):
LAP3, HSD17B11, C2CD5, CCDC86, IARS2, IDH1, ITGAE, RFC2, PCNA, SNX11, HYOU1, RNF167, CAB39, HMG20B, CSK, PLEKHJ1, NSDHL, TIMM9, ARID5B, DSG2, ITGB1BP1, TCTN1, ACLY, PSMB10, ZNF274,
NRIP1, UGDH, ATP6V1D, P2RX5, ZMAT5
